LJP005 HS578T 24H-CGP-60474-10
Homo sapiens, Enrichr library LINCS L1000 Chem Pert

Set type: genes differentially expressed after treatment with a drug or compound
Resource: https://clue.io/

Up-regulated or higher (130):
- COL11A1 (collagen type XI alpha 1 chain)
- GPX3 (glutathione peroxidase 3)
- SERPINF1 (serpin family F member 1)
- IQGAP2 (IQ motif containing GTPase activating protein 2)
- SLC67A1 (solute carrier family 67 member 1)
- SELENOP (selenoprotein P)
- JAM2 (junctional adhesion molecule 2)
- CD2 (CD2 molecule)
- HGF (hepatocyte growth factor)
- CAPG (capping actin protein, gelsolin like)
- CYBA (cytochrome b-245 alpha chain)
- FAS (Fas cell surface death receptor)
- GUCY1A1 (guanylate cyclase 1 soluble subunit alpha 1)
- CD48 (CD48 molecule)
- LTBP3 (latent transforming growth factor beta binding protein 3)
- MAOA (monoamine oxidase A)
- SORL1 (sortilin related receptor 1)
- ADI1 (acireductone dioxygenase 1)
- MEIS1 (Meis homeobox 1)
- ADA (adenosine deaminase)
- ABCG2 (ATP binding cassette subfamily G member 2 (JR blood group))
- HBB (hemoglobin subunit beta)
- ITM2A (integral membrane protein 2A)
- FMO2 (flavin containing dimethylaniline monoxygenase 2)
- MFAP5 (microfibril associated protein 5)
- PIK3R1 (phosphoinositide-3-kinase regulatory subunit 1)
- MXRA5 (matrix remodeling associated 5)
- ZNF91 (zinc finger protein 91)
- MMP9 (matrix metallopeptidase 9)
- OGN (osteoglycin)
- CCL8 (C-C motif chemokine ligand 8)
- SFRP4 (secreted frizzled related protein 4)
- DST (dystonin)
- TPSAB1 (tryptase alpha/beta 1)
- LMO3 (LIM domain only 3)
- DEPTOR (DEP domain containing MTOR interacting protein)
- XIST (X inactive specific transcript)
- GUCY1B1 (guanylate cyclase 1 soluble subunit beta 1)
- FAM8A1 (family with sequence similarity 8 member A1)
- F2R (coagulation factor II thrombin receptor)
- COL14A1 (collagen type XIV alpha 1 chain)
- AMFR (autocrine motility factor receptor)
- CCN2 (cellular communication network factor 2)
- COL18A1 (collagen type XVIII alpha 1 chain)
- PTN (pleiotrophin)
- FHL1 (four and a half LIM domains 1)
- ADH1B (alcohol dehydrogenase 1B (class I), beta polypeptide)
- SST (somatostatin)
- SH3BGRL (SH3 domain binding glutamate rich protein like)
- GULP1 (GULP PTB domain containing engulfment adaptor 1)
- CYBRD1 (cytochrome b reductase 1)
- CTSV (cathepsin V)
- TPD52L1 (TPD52 like 1)
- CA12 (carbonic anhydrase 12)
- MT1F (metallothionein 1F)
- SPON1 (spondin 1)
- PTGS1 (prostaglandin-endoperoxide synthase 1)
- LAGE3 (L antigen family member 3)
- CDKN1C (cyclin dependent kinase inhibitor 1C)
- IL1R1 (interleukin 1 receptor type 1)
- SFRP1 (secreted frizzled related protein 1)
- GRB14 (growth factor receptor bound protein 14)
- RRAGD (Ras related GTP binding D)
- GOLGA8A (golgin A8 family member A)
- COBLL1 (cordon-bleu WH2 repeat protein like 1)
- LTBP1 (latent transforming growth factor beta binding protein 1)
- FOSB (FosB proto-oncogene, AP-1 transcription factor subunit)
- RARRES2 (retinoic acid receptor responder 2)
- FOS (Fos proto-oncogene, AP-1 transcription factor subunit)
- TMSB15A (thymosin beta 15A)
- CLPX (caseinolytic mitochondrial matrix peptidase chaperone subunit X)
- MAN1A1 (mannosidase alpha class 1A member 1)
- CHRDL1 (chordin like 1)
- FRY (FRY microtubule binding protein)
- WT1 (WT1 transcription factor)
- IGF1 (insulin like growth factor 1)
- PDE1A (phosphodiesterase 1A)
- TCTN1 (tectonic family member 1)
- TBC1D9B (TBC1 domain family member 9B)
- EFEMP1 (EGF-like fibulin extracellular matrix protein 1)
- ISG15 (ISG15 ubiquitin like modifier)
- ASAH1 (N-acylsphingosine amidohydrolase 1)
- SERPING1 (serpin family G member 1)
- FBLN1 (fibulin 1)
- SEMA3C (semaphorin 3C)
- SPARCL1 (SPARC like 1)
- LRRC17 (leucine rich repeat containing 17)
- ATP5MG (ATP synthase membrane subunit g)
- PTGDS (prostaglandin D2 synthase)
- C7 (complement C7)
- EGR1 (early growth response 1)
- TNC (tenascin C)
- VAV3 (vav guanine nucleotide exchange factor 3)
- AOC3 (amine oxidase copper containing 3)
- CILP (cartilage intermediate layer protein)
- SLIT2 (slit guidance ligand 2)
- SCGB2A2 (secretoglobin family 2A member 2)
- STC1 (stanniocalcin 1)
- HSD11B1 (hydroxysteroid 11-beta dehydrogenase 1)
- SEPTIN6 (septin 6)
- SH3GL3 (SH3 domain containing GRB2 like 3, endophilin A3)
- PTGER3 (prostaglandin E receptor 3)
- G0S2 (G0/G1 switch 2)
- QPRT (quinolinate phosphoribosyltransferase)
- PAX8 (paired box 8)
- TSPAN7 (tetraspanin 7)
- TPSB2 (tryptase beta 2)
- MATN2 (matrilin 2)
- IKZF1 (IKAROS family zinc finger 1)
- EPHA3 (EPH receptor A3)
- BLNK (B cell linker)
- MDFIC (MyoD family inhibitor domain containing)
- TSPAN1 (tetraspanin 1)
- REEP5 (receptor accessory protein 5)
- CTTN (cortactin)
- F13A1 (coagulation factor XIII A chain)
- AQP1 (aquaporin 1 (Colton blood group))
- H2BC8 (H2B clustered histone 8)
- COL4A5 (collagen type IV alpha 5 chain)
- ADRB2 (adrenoceptor beta 2)
- ERBB4 (erb-b2 receptor tyrosine kinase 4)
- ESR1 (estrogen receptor 1)
- EGR3 (early growth response 3)
- RNASET2 (ribonuclease T2)
- MYCN (MYCN proto-oncogene, bHLH transcription factor)
- CFD (complement factor D)
- BANK1 (B cell scaffold protein with ankyrin repeats 1)
- LAMP5 (lysosome associated membrane protein 5)
- HOPX (HOP homeobox)
- ASPN (asporin)

Down-regulated or lower (114):
- ACLY (ATP citrate lyase)
- ADGRG2 (adhesion G protein-coupled receptor G2)
- ADSL (adenylosuccinate lyase)
- AKAP1 (A-kinase anchoring protein 1)
- ARHGEF2 (Rho/Rac guanine nucleotide exchange factor 2)
- BLVRA (biliverdin reductase A)
- CALML3 (calmodulin like 3)
- CCNA2 (cyclin A2)
- CD163 (CD163 molecule)
- CDC20 (cell division cycle 20)
- CDC25B (cell division cycle 25B)
- CEACAM5 (CEA cell adhesion molecule 5)
- CEMIP (cell migration inducing hyaluronidase 1)
- CLTC (clathrin heavy chain)
- COA3 (cytochrome c oxidase assembly factor 3)
- CSE1L (chromosome segregation 1 like)
- CTBP2 (C-terminal binding protein 2)
- DDIT4 (DNA damage inducible transcript 4)
- DKK1 (dickkopf Wnt signaling pathway inhibitor 1)
- DLK1 (delta like non-canonical Notch ligand 1)
- DNAJA1 (DnaJ heat shock protein family (Hsp40) member A1)
- DNAJB1 (DnaJ heat shock protein family (Hsp40) member B1)
- EIF6 (eukaryotic translation initiation factor 6)
- FABP7 (fatty acid binding protein 7)
- FCGBP (Fc gamma binding protein)
- FDFT1 (farnesyl-diphosphate farnesyltransferase 1)
- FOSL1 (FOS like 1, AP-1 transcription factor subunit)
- FOXJ3 (forkhead box J3)
- G3BP1 (G3BP stress granule assembly factor 1)
- GABRP (gamma-aminobutyric acid type A receptor subunit pi)
- GPX2 (glutathione peroxidase 2)
- GRB10 (growth factor receptor bound protein 10)
- H1-0 (H1.0 linker histone)
- HK1 (hexokinase 1)
- HMGCS1 (3-hydroxy-3-methylglutaryl-CoA synthase 1)
- HMOX1 (heme oxygenase 1)
- HNRNPA2B1 (heterogeneous nuclear ribonucleoprotein A2/B1)
- HNRNPAB (heterogeneous nuclear ribonucleoprotein A/B)
- HNRNPM (heterogeneous nuclear ribonucleoprotein M)
- HOXA10 (homeobox A10)
- HSPA1A (heat shock protein family A (Hsp70) member 1A)
- HSPA8 (heat shock protein family A (Hsp70) member 8)
- IFI16 (interferon gamma inducible protein 16)
- IGFBP4 (insulin like growth factor binding protein 4)
- IGHM (immunoglobulin heavy constant mu)
- IGKC (immunoglobulin kappa constant)
- IGKV1-5 (immunoglobulin kappa variable 1-5)
- IGKV4-1 (immunoglobulin kappa variable 4-1)
- IGL (immunoglobulin lambda locus)
- IGLJ3 (immunoglobulin lambda joining 3)
- IGLV3-19 (immunoglobulin lambda variable 3-19)
- IRS2 (insulin receptor substrate 2)
- JCHAIN (joining chain of multimeric IgA and IgM)
- KDM5D (lysine demethylase 5D)
- KIF20A (kinesin family member 20A)
- KRT15 (keratin 15)
- KRT23 (keratin 23)
- LASP1 (LIM and SH3 protein 1)
- LDLR (low density lipoprotein receptor)
- LSM5 (LSM5 homolog, U6 small nuclear RNA and mRNA degradation associated)
- MAFF (MAF bZIP transcription factor F)
- MARCKS (myristoylated alanine rich protein kinase C substrate)
- MB (myoglobin)
- MCM5 (minichromosome maintenance complex component 5)
- MID1 (midline 1)
- MID1IP1 (MID1 interacting protein 1)
- MMP7 (matrix metallopeptidase 7)
- MRPS30 (mitochondrial ribosomal protein S30)
- MYO10 (myosin X)
- NNMT (nicotinamide N-methyltransferase)
- NUP62 (nucleoporin 62)
- PACSIN2 (protein kinase C and casein kinase substrate in neurons 2)
- PCM1 (pericentriolar material 1)
- PCNA (proliferating cell nuclear antigen)
- PHLDA1 (pleckstrin homology like domain family A member 1)
- PKP1 (plakophilin 1)
- PSMD11 (proteasome 26S subunit, non-ATPase 11)
- PTX3 (pentraxin 3)
- PUF60 (poly(U) binding splicing factor 60)
- RAE1 (ribonucleic acid export 1)
- RASA1 (RAS p21 protein activator 1)
- RIN2 (Ras and Rab interactor 2)
- RPS11 (ribosomal protein S11)
- RPS4Y1 (ribosomal protein S4 Y-linked 1)
- RTCB (RNA 2',3'-cyclic phosphate and 5'-OH ligase)
- SERPINB2 (serpin family B member 2)
- SLC16A3 (solute carrier family 16 member 3)
- SLC2A3 (solute carrier family 2 member 3)
- SLC7A11 (solute carrier family 7 member 11)
- SOX9 (SRY-box transcription factor 9)
- SPINK1 (serine peptidase inhibitor Kazal type 1)
- SRGN (serglycin)
- SRSF1 (serine and arginine rich splicing factor 1)
- STIP1 (stress induced phosphoprotein 1)
- TARS1 (threonyl-tRNA synthetase 1)
- TBX3 (T-box transcription factor 3)
- TCN1 (transcobalamin 1)
- TFAP2C (transcription factor AP-2 gamma)
- TIPARP (TCDD inducible poly(ADP-ribose) polymerase)
- TOP2A (DNA topoisomerase II alpha)
- TRAM2 (translocation associated membrane protein 2)
- TRAPPC3 (trafficking protein particle complex subunit 3)
- TUBB (tubulin beta class I)
- TUBB3 (tubulin beta 3 class III)
- TUBB4B (tubulin beta 4B class IVb)
- TXLNA (taxilin alpha)
- TXNRD1 (thioredoxin reductase 1)
- TYMS (thymidylate synthetase)
- UBE2C (ubiquitin conjugating enzyme E2 C)
- USP22 (ubiquitin specific peptidase 22)
- XBP1 (X-box binding protein 1)
- XRCC6 (X-ray repair cross complementing 6)
- YWHAE (tyrosine 3-monooxygenase/tryptophan 5-monooxygenase activation protein epsilon)
- ZC3H4 (zinc finger CCCH-type containing 4)
